# ZNF345

Organism: Homo sapiens
Source: CM4AI KOLF21J CRISPRi Gene Perturbation Atlas, Harmonizome

Up-regulated genes (250):
ABCA6, ABTB1, ACAN, ADH1A, AIFM3, ANXA13, AQP2, ARFRP1, ATOH8, ATXN2L, B3GAT2, BARX2, BPI, BSND, BTG4, C19orf44, C1orf105, C1orf141, C1orf87, CABP4, CAPSL, CATSPER1, CATSPERD, CATSPERZ, CCDC87,
CD274, CD300E, CD48, CDCP2, CDH20, CEBPA, CERKL, CFAP299, CHRM4, CLEC3B, CLIC3, CLRN1, CNGB3, CNR2, CNTF, COCH, COX6A2, CRYGC, CXCR4, CYP4Z1, DBR1, DNAJA2, DNAJC5B, DUOX2, DVL3,
EGR2, EMC1, ENO4, EPHB3, EPO, EPX, EXD1, EXOC1L, F11R, F2RL3, FAM180A, FATE1, FBXO44, FETUB, FMO3, FMR1NB, FOXC2, GATA1, GCM1, GGTA1, GHRH, GIMAP5, GJA9, GJB3, GNRHR,
GOLGA4, GOLPH3L, GPR179, GRHL3, GSC, GTF3C2, H4C16, HCRTR1, HIC1, HMGB4, HOPX, HTR1B, IL1R2, IL23R, IL2RA, INPPL1, ITGAM, KCNA6, KCND2, KCNH4, KCNJ4, KCNN4, KCNU1, KLHL6, KRT83,
LDLRAD2, LGALS14, LIN28A, LMNTD1, LOC124903372, LORICRIN, LRRC24, LRRC31, LRRC56, LRRC72, LRRIQ3, LRRN4CL, LRSAM1, LTB, LTBP2, MAGEA2, MAMLD1, MAS1, MC5R, MDFIC2, MED22, MMEL1, MOS, MR1, MRC1,
MS4A13, MS4A4E, MUC1, MYLK2, MYO1A, NDST4, NEUROD2, NIM1K, NOL3, NOTUM, NR0B1, NR2E1, NR2F2, NRXN1, NT5C1B, ODAM, ODF1, OR10G3, OR6B1, OR6F1, PABPC3, PAFAH1B2, PAX3, PAX4, PCDHA3,
PCDHB8, PDE7B, PDYN, PIK3C3, PLA2G5, PLAAT4, PLPP4, PMP2, POM121C, PON1, POTEF, POU3F4, POU5F2, PPM1A, PPP1R3G, PPP6R1, PRODH2, PRR18, PSKH2, PSORS1C1, PTPRZ1, RAB6D, RALGAPB, RASA4, RGL4,
RIMBP2, RNASE9, RNASEK, RS1, RUMY1, RUNX3, S100G, S100Z, SASH1, SEMA6B, SERPIND1, SIDT1, SIRPB1, SIX1, SKI, SLC10A5, SLC12A3, SLC37A2, SLC38A8, SLC6A4, SLITRK1, SMARCA5, SMARCC2, SMLR1, SPHK1,
SPINT4, ST8SIA4, STEAP4, STT3B, SULT1B1, SYNE3, SYT15, SYT5, SYT7, TAGLN3, TAS2R43, TBC1D5, TBX21, TGM1, THEMIS, THTPA, TIGIT, TIMD4, TLR2, TLR5, TMCO4, TMEM151A, TMEM176B, TMEM213, TMEM217,
TMPRSS13, TNFAIP3, TNFRSF9, TRIM63, TRMT5, TRPM1, TSHB, TSHZ1, TSR1, TXNDC2, USH1C, USP26, VBP1, VGLL2, VIT, VWA5B2, WNK2, XPNPEP2, ZAN, ZC3H11B, ZC3H12D, ZFP57, ZIM3, ZNF285, ZSWIM8
